Procainamide (hydrochloride)_Panc 03.27
Homo sapiens, Harmonizome dataset Tahoe Therapeutics Tahoe 100M Perturbation Atlas

Procainamide (hydrochloride) perturbation in Panc 03.27 cell line (Tahoe Therapeutics)

Set type: drug perturbation
Association: gene-drug perturbation associations by differential expression of gene following drug perturbation
Measurement: gene expression by RNA-seq

Increased expression (100):
- HSP90AB1 (heat shock protein 90 alpha family class B member 1)
- LAMB3 (laminin subunit beta 3)
- ITGA2 (integrin subunit alpha 2)
- NPM1 (nucleophosmin 1)
- UBC (ubiquitin C)
- KRT17 (keratin 17)
- RPS27A (ribosomal protein S27a)
- RPS3 (ribosomal protein S3)
- HSP90AA1 (heat shock protein 90 alpha family class A member 1)
- B2M (beta-2-microglobulin)
- VMP1 (vacuole membrane protein 1)
- DSCAM (DS cell adhesion molecule)
- AHNAK (AHNAK nucleoprotein)
- KRT7 (keratin 7)
- PTMA (prothymosin alpha)
- MACF1 (microtubule actin crosslinking factor 1)
- RPS12 (ribosomal protein S12)
- PCBP2 (poly(rC) binding protein 2)
- EZR (ezrin)
- CALM2 (calmodulin 2)
- DSPP (dentin sialophosphoprotein)
- RPS8 (ribosomal protein S8)
- LAMC2 (laminin subunit gamma 2)
- RPS6 (ribosomal protein S6)
- TXNIP (thioredoxin interacting protein)
- GPRC5A (G protein-coupled receptor class C group 5 member A)
- DNAJC5 (DnaJ heat shock protein family (Hsp40) member C5)
- CTNND1 (catenin delta 1)
- RPL23 (ribosomal protein L23)
- CALR (calreticulin)
- CTNNA1 (catenin alpha 1)
- TMF1 (TATA element modulatory factor 1)
- HNRNPA1 (heterogeneous nuclear ribonucleoprotein A1)
- SET (SET nuclear proto-oncogene)
- EEF2 (eukaryotic translation elongation factor 2)
- PRRC2C (proline rich coiled-coil 2C)
- HNRNPU (heterogeneous nuclear ribonucleoprotein U)
- CANX (calnexin)
- HSPA5 (heat shock protein family A (Hsp70) member 5)
- RPS29 (ribosomal protein S29)
- RPL21 (ribosomal protein L21)
- HNRNPDL (heterogeneous nuclear ribonucleoprotein D like)
- TNIP1 (TNFAIP3 interacting protein 1)
- AKAP12 (A-kinase anchoring protein 12)
- EIF3A (eukaryotic translation initiation factor 3 subunit A)
- NFAT5 (nuclear factor of activated T cells 5)
- GOLGA4 (golgin A4)
- SMAD3 (SMAD family member 3)
- RPL37A (ribosomal protein L37a)
- ENO1 (enolase 1)
- RBM25 (RNA binding motif protein 25)
- ANP32B (acidic nuclear phosphoprotein 32 family member B)
- PCLO (piccolo presynaptic cytomatrix protein)
- G0S2 (G0/G1 switch 2)
- KTN1 (kinectin 1)
- MYH9 (myosin heavy chain 9)
- RPS2 (ribosomal protein S2)
- BRD2 (bromodomain containing 2)
- TPM3 (tropomyosin 3)
- SAMD4A (sterile alpha motif domain containing 4A)
- H1-4 (H1.4 linker histone, cluster member)
- LRRFIP1 (LRR binding FLII interacting protein 1)
- ATP13A3 (ATPase 13A3)
- RPL5 (ribosomal protein L5)
- RPL37 (ribosomal protein L37)
- ACTG1 (actin gamma 1)
- HSP90B1 (heat shock protein 90 beta family member 1)
- MATR3 (matrin 3)
- DIAPH1 (diaphanous related formin 1)
- EIF1 (eukaryotic translation initiation factor 1)
- IMMP2L (inner mitochondrial membrane peptidase subunit 2)
- EEF1G (eukaryotic translation elongation factor 1 gamma)
- RACK1 (receptor for activated C kinase 1)
- RIOK3 (RIO kinase 3)
- TAF15 (TATA-box binding protein associated factor 15)
- DOCK5 (dedicator of cytokinesis 5)
- KRT8 (keratin 8)
- ARID4B (AT-rich interaction domain 4B)
- YWHAE (tyrosine 3-monooxygenase/tryptophan 5-monooxygenase activation protein epsilon)
- YBX3 (Y-box binding protein 3)
- FLNB (filamin B)
- PLAUR (plasminogen activator, urokinase receptor)
- POTEF (POTE ankyrin domain family member F)
- MT2A (metallothionein 2A)
- MCL1 (MCL1 apoptosis regulator, BCL2 family member)
- SIPA1L1 (signal induced proliferation associated 1 like 1)
- SRSF11 (serine and arginine rich splicing factor 11)
- ELL2 (elongation factor for RNA polymerase II 2)
- TGM2 (transglutaminase 2)
- SENP5 (SUMO specific peptidase 5)
- PUM1 (pumilio RNA binding family member 1)
- EPB41L2 (erythrocyte membrane protein band 4.1 like 2)
- KIF5B (kinesin family member 5B)
- XPO1 (exportin 1)
- BOD1L1 (biorientation of chromosomes in cell division 1 like 1)
- EIF4B (eukaryotic translation initiation factor 4B)
- SRSF5 (serine and arginine rich splicing factor 5)
- MYOF (myoferlin)
- FNIP1 (folliculin interacting protein 1)
- BCAR3 (BCAR3 adaptor protein, NSP family member)

Decreased expression (100):
- HMGA1 (high mobility group AT-hook 1)
- FTH1 (ferritin heavy chain 1)
- RPL35A (ribosomal protein L35a)
- NDRG1 (N-myc downstream regulated 1)
- GAPDH (glyceraldehyde-3-phosphate dehydrogenase)
- MUC4 (mucin 4, cell surface associated)
- FUT8 (fucosyltransferase 8)
- EPS8 (EGFR pathway substrate 8, signaling adaptor)
- TMEM123 (transmembrane protein 123)
- RNF213 (ring finger protein 213)
- FAM3C (FAM3 metabolism regulating signaling molecule C)
- KRT19 (keratin 19)
- RUNX1 (RUNX family transcription factor 1)
- PARP14 (poly(ADP-ribose) polymerase family member 14)
- F3 (coagulation factor III, tissue factor)
- MUC16 (mucin 16, cell surface associated)
- TMSB4X (thymosin beta 4 X-linked)
- PPDPF (pancreatic progenitor cell differentiation and proliferation factor)
- YWHAZ (tyrosine 3-monooxygenase/tryptophan 5-monooxygenase activation protein zeta)
- IGF2BP2 (insulin like growth factor 2 mRNA binding protein 2)
- MAML2 (mastermind like transcriptional coactivator 2)
- ERO1A (endoplasmic reticulum oxidoreductase 1 alpha)
- EGR1 (early growth response 1)
- FTL (ferritin light chain)
- LMO7 (LIM domain 7)
- EFNA5 (ephrin A5)
- HLA-C (major histocompatibility complex, class I, C)
- RBPJ (recombination signal binding protein for immunoglobulin kappa J region)
- TAPBP (TAP binding protein)
- ARF1 (ARF GTPase 1)
- ARHGEF3 (Rho guanine nucleotide exchange factor 3)
- TBL1XR1 (TBL1X/Y related 1)
- WDR45B (WD repeat domain 45B)
- PRELID2 (PRELI domain containing 2)
- LOC102724023 (glutamine amidotransferase class 1 domain containing 3B)
- ZC3HAV1 (zinc finger CCCH-type containing, antiviral 1)
- SRSF3 (serine and arginine rich splicing factor 3)
- NT5C2 (5'-nucleotidase, cytosolic II)
- VCL (vinculin)
- INPP4B (inositol polyphosphate-4-phosphatase type II B)
- TNFSF10 (TNF superfamily member 10)
- LDHA (lactate dehydrogenase A)
- MAL2 (mal, T cell differentiation protein 2)
- RSAD2 (radical S-adenosyl methionine domain containing 2)
- H1-0 (H1.0 linker histone)
- BSG (basigin (Ok blood group))
- NCOA7 (nuclear receptor coactivator 7)
- CLMN (calmin)
- ATN1 (atrophin 1)
- ANKRD10 (ankyrin repeat domain 10)
- SERPINA3 (serpin family A member 3)
- MX1 (MX dynamin like GTPase 1)
- NRP1 (neuropilin 1)
- DLG1 (discs large MAGUK scaffold protein 1)
- FOXO3 (forkhead box O3)
- CD55 (CD55 molecule (Cromer blood group))
- GNAS (GNAS complex locus)
- HLA-B (major histocompatibility complex, class I, B)
- GNPDA1 (glucosamine-6-phosphate deaminase 1)
- ITGB4 (integrin subunit beta 4)
- MX2 (MX dynamin like GTPase 2)
- PDE8A (phosphodiesterase 8A)
- COPB2 (coat protein complex I subunit beta 2)
- SEMA4B (semaphorin 4B)
- ITGAV (integrin subunit alpha V)
- PTPRK (protein tyrosine phosphatase receptor type K)
- EPSTI1 (epithelial stromal interaction 1)
- SLCO3A1 (solute carrier organic anion transporter family member 3A1)
- FOSL1 (FOS like 1, AP-1 transcription factor subunit)
- SULF2 (sulfatase 2)
- TGFA (transforming growth factor alpha)
- DDX60 (DExD/H-box helicase 60)
- SLC2A1 (solute carrier family 2 member 1)
- ZFP36L1 (ZFP36 like 1 zinc finger CCCH-type)
- LPP (LIM domain containing preferred translocation partner in lipoma)
- TSC22D2 (TSC22 domain family member 2)
- IFI16 (interferon gamma inducible protein 16)
- ANXA1 (annexin A1)
- KPNB1 (karyopherin subunit beta 1)
- SLC25A36 (solute carrier family 25 member 36)
- HS3ST1 (heparan sulfate-glucosamine 3-sulfotransferase 1)
- CABIN1 (calcineurin binding protein 1)
- FNDC3B (fibronectin type III domain containing 3B)
- LGALS3 (galectin 3)
- CMTM7 (CKLF like MARVEL transmembrane domain containing 7)
- BLTP1 (bridge-like lipid transfer protein family member 1)
- SP100 (SP100 nuclear body protein)
- HLA-A (major histocompatibility complex, class I, A)
- CBX3 (chromobox 3)
- MAP3K2 (mitogen-activated protein kinase kinase kinase 2)
- PTPRJ (protein tyrosine phosphatase receptor type J)
- SLC38A2 (solute carrier family 38 member 2)
- FOS (Fos proto-oncogene, AP-1 transcription factor subunit)
- PARD3 (par-3 family cell polarity regulator)
- IFIT3 (interferon induced protein with tetratricopeptide repeats 3)
- RAB14 (RAB14, member RAS oncogene family)
- TIPARP (TCDD inducible poly(ADP-ribose) polymerase)
- UFM1 (ubiquitin fold modifier 1)
- PLEKHA7 (pleckstrin homology domain containing A7)
- C6orf132 (chromosome 6 open reading frame 132)
